# Decitabine_A-427

Organism: Homo sapiens
Source: Harmonizome dataset Tahoe Therapeutics Tahoe 100M Perturbation Atlas
Set type: drug perturbation
Association: gene-drug perturbation associations by differential expression of gene following drug perturbation
Measurement: gene expression by RNA-seq

Decitabine perturbation in A-427 cell line (Tahoe Therapeutics)

Increased expression (100):
HSP90AB1 SERPINB2 HSP90B1 ASPH EHBP1 ERO1A HMGA2 SEMA3A MMP12 PTMA SCD CALR PITPNC1 VMP1 NHSL1 LRRTM4 TPT1 MACF1 ROBO2 TAS2R14 LOC112694756 TPM3 RPL3 YEATS2 NAP1L1
RPL37 RPS12 AGAP1 USP34 ACTG1 AHNAK HSPA9 NEBL PPIA ANXA1 HNRNPU NLGN1 RRM2 HSPA8 BCHE EEF2 IMMP2L AKAP12 RPL37A EZR MYH9 RPS27A HSPA5 RERE RABGAP1L
CANX MKI67 ANKRD28 MTAP R3HDM2 CUX1 TPM4 LRMDA PDGFC SMYD3 RAD51B ATP9A EIF4B RPS3 VCAN KCNQ5 FNIP1 DNAJC5 TRIO BABAM2 TMEM41B YAP1 EEF1A1 FGFR1 SPATS2
HNRNPA3 TAF15 XPOT DYNC1H1 P4HB ENO1 CCT7 KDM4C PDIA3 MTCL1 RPL26 TNRC18 RPL38 WDPCP SMC1A WWOX SPIRE1 EIF4G3 EXOC4 PLEC FDPS H1-4 CLIP1 EIF3A PDS5A

Decreased expression (100):
GAPDH, PABPC1, AREG, SLC2A3, CELF2, TEAD1, FTL, PHLDA1, TSC22D2, OXR1, ZSWIM6, EDN1, PCBP2, PFN1, NFAT5, FXR1, BIRC3, NEK7, HMGA1, PEG10, CXADR, HSP90AA1, DHX36, ASH1L, MED13L,
UAP1, AXIN2, CBX3, HSPD1, MPG, CCNL1, PUM2, ARHGAP12, MEF2C, YBX1, VIM, POTEF, CENPF, NIPBL, WDR43, QKI, CNRIP1, TAX1BP1, UBE2B, GSK3B, CCND1, GPBP1, CHD1, USP15, ATP5F1B,
XPO1, PPDPF, CRISPLD1, TAF1D, KMT2E, KIF2A, DCAF7, NCEH1, AKAP9, HSPB1, RAB3GAP1, RPLP1, CCDC88A, TXNRD1, ATP11A, PRRC2C, MBNL1, WBP11, KIF5B, ADAM17, TFG, PIK3CA, ERBIN, PIBF1, MAP3K2,
DKK1, DUSP6, TOP2A, AHR, MON2, APBB2, TMSB10, NR4A2, TMEM131, SEC62, RPL35A, ARID4B, AP3S1, MARCHF6, RLF, PLK2, COG5, RAB1A, EIF4G2, ZNF148, FBXO11, MLLT10, AFTPH, HP1BP3, SON
